# Pyridoxine_A-427

Organism: Homo sapiens
Source: Harmonizome dataset Tahoe Therapeutics Tahoe 100M Perturbation Atlas
Set type: drug perturbation
Association: gene-drug perturbation associations by differential expression of gene following drug perturbation
Measurement: gene expression by RNA-seq

Pyridoxine perturbation in A-427 cell line (Tahoe Therapeutics)

Increased expression (100):
- GAPDH (glyceraldehyde-3-phosphate dehydrogenase)
- HSP90AB1 (heat shock protein 90 alpha family class B member 1)
- ERRFI1 (ERBB receptor feedback inhibitor 1)
- NPM1 (nucleophosmin 1)
- RPS2 (ribosomal protein S2)
- SERPINB2 (serpin family B member 2)
- HSP90AA1 (heat shock protein 90 alpha family class A member 1)
- TPI1 (triosephosphate isomerase 1)
- MMP12 (matrix metallopeptidase 12)
- TPM3 (tropomyosin 3)
- ITGB1 (integrin subunit beta 1)
- PABPC1 (poly(A) binding protein cytoplasmic 1)
- ENO1 (enolase 1)
- ERO1A (endoplasmic reticulum oxidoreductase 1 alpha)
- RPS8 (ribosomal protein S8)
- TXNRD1 (thioredoxin reductase 1)
- HSPD1 (heat shock protein family D (Hsp60) member 1)
- PGK1 (phosphoglycerate kinase 1)
- RPS12 (ribosomal protein S12)
- RPS3 (ribosomal protein S3)
- KIF5B (kinesin family member 5B)
- LDHA (lactate dehydrogenase A)
- RRM2 (ribonucleotide reductase regulatory subunit M2)
- MBD5 (methyl-CpG binding domain protein 5)
- EPHA6 (EPH receptor A6)
- MGAT4C (MGAT4 family member C)
- NIPBL (NIPBL cohesin loading factor)
- ITGA2 (integrin subunit alpha 2)
- TENM3 (teneurin transmembrane protein 3)
- ANXA1 (annexin A1)
- BNIP3L (BCL2 interacting protein 3 like)
- PCDH9 (protocadherin 9)
- SET (SET nuclear proto-oncogene)
- CCT5 (chaperonin containing TCP1 subunit 5)
- AHNAK (AHNAK nucleoprotein)
- MYL6 (myosin light chain 6)
- CLTC (clathrin heavy chain)
- KTN1 (kinectin 1)
- SPAG9 (sperm associated antigen 9)
- FNIP1 (folliculin interacting protein 1)
- CEP350 (centrosomal protein 350)
- CEP192 (centrosomal protein 192)
- USP9X (ubiquitin specific peptidase 9 X-linked)
- HSPA8 (heat shock protein family A (Hsp70) member 8)
- CTNNA1 (catenin alpha 1)
- PTGES3 (prostaglandin E synthase 3)
- DYNC1H1 (dynein cytoplasmic 1 heavy chain 1)
- DST (dystonin)
- CPOX (coproporphyrinogen oxidase)
- ZEB1 (zinc finger E-box binding homeobox 1)
- IL6ST (interleukin 6 cytokine family signal transducer)
- TOP2A (DNA topoisomerase II alpha)
- PLK2 (polo like kinase 2)
- VMP1 (vacuole membrane protein 1)
- ZNF292 (zinc finger protein 292)
- P4HB (prolyl 4-hydroxylase subunit beta)
- EIF4G2 (eukaryotic translation initiation factor 4 gamma 2)
- DTNA (dystrobrevin alpha)
- XPO1 (exportin 1)
- TAS2R14 (taste 2 receptor member 14)
- WWOX (WW domain containing oxidoreductase)
- EIF1 (eukaryotic translation initiation factor 1)
- DNAJC5 (DnaJ heat shock protein family (Hsp40) member C5)
- P4HA1 (prolyl 4-hydroxylase subunit alpha 1)
- NEK7 (NIMA related kinase 7)
- ASPH (aspartate beta-hydroxylase)
- ROCK2 (Rho associated coiled-coil containing protein kinase 2)
- RPS13 (ribosomal protein S13)
- DSPP (dentin sialophosphoprotein)
- PIK3CA (phosphatidylinositol-4,5-bisphosphate 3-kinase catalytic subunit alpha)
- RACK1 (receptor for activated C kinase 1)
- HIVEP2 (HIVEP zinc finger 2)
- SYNE2 (spectrin repeat containing nuclear envelope protein 2)
- SBNO1 (strawberry notch homolog 1)
- DCBLD2 (discoidin, CUB and LCCL domain containing 2)
- EEF1G (eukaryotic translation elongation factor 1 gamma)
- ACTR2 (actin related protein 2)
- PDE4B (phosphodiesterase 4B)
- PDIA6 (protein disulfide isomerase family A member 6)
- YBX1 (Y-box binding protein 1)
- LOC112694756 (uncharaterized LOC112694756)
- CLDND1 (claudin domain containing 1)
- PCM1 (pericentriolar material 1)
- PRELID2 (PRELI domain containing 2)
- SDK1 (sidekick cell adhesion molecule 1)
- PJA2 (praja ring finger ubiquitin ligase 2)
- HSPA4 (heat shock protein family A (Hsp70) member 4)
- RPL4 (ribosomal protein L4)
- SPATS2 (spermatogenesis associated serine rich 2)
- EEF1A1 (eukaryotic translation elongation factor 1 alpha 1)
- LRBA (LPS responsive beige-like anchor protein)
- ATP2C1 (ATPase secretory pathway Ca2+ transporting 1)
- EXOC6B (exocyst complex component 6B)
- BNIP3 (BCL2 interacting protein 3)
- SON (SON DNA and RNA binding protein)
- PSMD2 (proteasome 26S subunit ubiquitin receptor, non-ATPase 2)
- RPS7 (ribosomal protein S7)
- PTPN11 (protein tyrosine phosphatase non-receptor type 11)
- CSDE1 (cold shock domain containing E1)
- GFPT1 (glutamine--fructose-6-phosphate transaminase 1)

Decreased expression (100):
TMSB10, NLGN1, VIM, SMURF2, SEMA3A, ALDH1A1, PCBP2, MYL12B, ATP5F1B, RASAL2, CMIP, NHSL1, CELF2, RAB7A, STARD4, DLC1, ZNF804A, SRGAP1, CUX1, LRRTM4, GJA1, GNB1, MSRB3, PTMS, SLC7A11,
PTMA, RPL36A, NABP1, HMGA2, RIMS2, LUC7L3, DDIT3, ITGBL1, RERE, HNRNPD, S100A6, RBM25, NR5A2, CMSS1, EHBP1, NAV3, RPS16, RPS14, EIF4G3, FEZ2, SREK1, RFFL, EEF2, TEAD4, ACACA,
LARP1, THADA, RPL37, TRAF3, CALR, L3MBTL4, POLR2A, HERC4, KHDRBS1, CDK12, HSPB1, LOC102724023, COL5A2, KIF18B, EGLN3, LRRC23, CCN2, RPLP1, KCNQ5, PRR11, TRA2B, WDR43, HP1BP3, GATAD2A, NUCKS1,
HMGB1, MYPN, FUS, RPS29, PDCD6, FBXO17, HNRNPC, RPS6, CSMD3, RPS19, KPNB1, HSPA5, CENPF, KRR1, RPL28, RPL36, PABPN1, PITPNC1, TGM2, PARN, VASP, PRRC2B, TM4SF1, RPL34, DDX17
